Organism: Homo sapiens
Source: Enrichr library Sciplex Drug Perturbation Signatures 2025
Set type: genes differentially expressed after treatment with a drug or compound
Resource: https://jaspar.elixir.no/

Up-regulated or higher (499):
FANCA FBXO28 NCAPD2 MAP2K2 RAB10 RPL18 LMAN2 SMAD3 PSMF1 GSTCD BAZ1B VPS13A RPL23 PDIA6 TLK1 MAP1B CRY1 KRT7 PIP5K1A PLCE1 UGGT1 NDUFS1 CAMK2D SMARCC2 PKP4
PIK3C2A SEPTIN7 FARS2 ACTN4 ALDH1A1 MELK STK39 EIF2S3 TGFBI CCDC18 HSP90AA1 CISD3 ARID1A POLDIP2 COX7C HOXB3 MIS18BP1 PIP4P2 COX8A PCDHB16 PGRMC2 LRP8 PTPRM ACOD1 SLC4A7
ITCH RAP1GDS1 ESCO1 METTL16 ATXN7L1 CALD1 R3HDM2 HMGA2 CEP152 SERPINE1 IARS1 UPF2 MGST1 CCT4 POLR2J3 QSER1 PMEPA1 NOLC1 ACBD5 LPP PCSK5 CIZ1 UHMK1 NRCAM TNFRSF10A
SET PAPSS1 NDUFS6 AHNAK EXOC6 PCSK6 SLIT3 CDYL P4HB ITGA1 GRIN2B IRF2BPL STYXL1 CCZ1B GLB1 PRKD1 DLG1 NAA40 CLEC16A RPRD1A CENPE PTER KIF2A FLNB SPATS2
MRC2 ARFIP1 SPOPL CAP1 PSMB2 UBR5 EEPD1 NTRK3 CLU ACACA PIGU VKORC1 MDN1 MYO5C SPTAN1 ALDH3A1 CDH2 FAM193A CUEDC1 ANAPC1 FMNL2 GTF2IRD1 SH3RF1 DGKD RRP7A
RNASEH1 PLCB4 IGF1R LBR GLI2 AKAP9 DDX56 TTC27 EIF5B KIF15 KIRREL3 NUSAP1 WDR33 MYO1E IWS1 NUP98 MARCHF7 BCL11B CLSTN1 ASL AAK1 EIF5AL1 TCERG1 SNU13 MOSMO
ZNF251 DOCK7 LYN ATXN7L3B PSMA1 MTUS1 NECTIN2 TRIP11 ADAM15 SMIM44 UBA2 KCNQ5 ENO1 SIK3 RFX7 SERPINB6 USP47 PDE10A SLC25A17 BICRAL CYP20A1 DCLK2 CEP350 PACS1 SLTM
LGALS3BP GOSR1 MINK1 HDHD3 POTEF HNRNPU NUP160 SPTBN1 MELTF TANGO6 PLPP2 KIF18A PCNX4 IGF2BP1 PCDH9 SLC7A11 AP2B1 C1QTNF6 MAP2K5 OCIAD1 SSBP3 LMNA PDE1C MKI67 ZC3H13
GNL3L SMOX GMCL1 PFKFB3 ABTB3 TK1 SETBP1 ORC5 CLASP1 GRB2 SLC39A11 SFT2D2 DCBLD2 TBK1 VEZT AFG2A GULP1 TJP1 TNS3 ARHGAP42 ESF1 RALY CD81 RPL36 SPTLC1
CNN2 EEF2 PLD5 MAP2K6 HDAC4 CASK S100A10 PRELID2 NAA15 NEK9 ECT2 XRCC5 RNF43 PBX1 SLC44A1 PHPT1 ZNF609 TNFAIP8 KRT81 ADNP UBTF ATXN7 PLOD2 HPCAL1 MPG
PTGES2 YAP1 ENAH DIAPH2 HNF1A PDE8A POLA1 NR3C1 MIER1 SLC6A6 TUBD1 CARHSP1 CEP128 ELMO1 CENPP DIS3L NVL BICD2 KDM2A RPN2 MCM3AP NR2C2 SLC1A5 FBN2 TKT
TMPO ANXA2 HIBADH ABHD12 MRTFA DDX50 ZFYVE16 PRKCA SAPCD2 ACLY SDHC EGFL7 ARHGAP32 SLC3A2 NIPBL TTI1 HOOK3 CRIM1 ARPP19 MACROH2A1 CDK6 AKR1B10 THADA WBP1L GTF2H3
EMSY KPNB1 ATP6V0E1 ASPM NLK TOP2A PRRC2C LOC112694756 VGLL4 USP8 NDUFAF6 KIF4A MAML3 GINS4 WDR70 NRF1 E2F3 UBE2K PKM RILPL1 UBAP1 SH3D19 SLC47A1 VTI1A SLC7A5
GABRB3 DOCK1 PA2G4 TRAPPC9 KYAT1 AGPS PACSIN2 CDC50A ERMP1 LRCH1 RNF170 WDHD1 KIF14 MIDN ZNF236 LRIF1 ATP9B ANXA4 HSP90B1 PRR11 RBM15 NT5C HJURP KHDRBS1 DCAF6
ALG8 KANSL1 NFIA TDRD3 MAP3K13 PSME3IP1 RPS24 COMMD10 FOXN2 RALA UBE2G1 ZCRB1 CYP24A1 TAGLN2 FAR1 GALNT14 DNM1L ARB2A NSD2 SERINC1 USP15 ANAPC10 SMARCAL1 AKR1C2 BRIP1
RPL5 DNAJC22 UNKL USP3 CTNNA1 FADS2 NUDT19 PPP2R5E CDK12 SQLE PRKDC MOB1B MRPS25 RELA FLNA SUMF2 PFKP PALB2 SGCD PDE7B TNFRSF1A FAF1 GLYR1 CFAP44 NALF1
DDAH1 CDK5RAP2 ZMAT4 ZRANB3 FNBP1L PARD6B DTL ADAM10 STK10 HNRNPA2B1 ARHGAP11B SSR4 EIF3D CDC42BPB PUM1 RPL35 GCLM JAZF1 SUPT3H DIS3L2 PPA2 TBC1D17 FAT1 RPL22L1 ETF1
PDE4D TRAM1 NR6A1 MORC4 PHF14 KIF1B NFIB NUBP2 PICALM VOPP1 SEC62 MAP7 EIF3I PDSS2 SMG9 ZMYND8 FTL RABEP1 MRPS27 H3-3B DIAPH3 IQCB1 CAVIN1 MBD5 NCKAP5
TMEM182 GCLC S100A4 ANLN TNPO3 BRCA1 RSU1 HACL2 DPY19L1 ERC2 TASOR2 MTMR2 QTMAN SLC25A26 RFT1 MED13L DDB1 ASPH RTN4 SPC25 GRAMD1A POLR3E MRPL13 DIDO1 PARD3
ADD2 ERLIN1 SEL1L SMIM13 TUBA1B MED15 TMCC1 ATL2 WWTR1 SRP72 RRP12 SMARCA4 B4GALT1 PUM2 KANK1 RAD51B HEATR1 CENPF FANCC VAPA MYO9B UBE2D3 COBL DCUN1D5

Down-regulated or lower (500):
WDR75 SURF4 ITGB5 ASAP1 DLG5 INSR MED13 AREG ETFA ATOSA DAPK1 AKR1B1 PPRC1 LASP1 CA12 GNAS PTGS2 NSD1 CLTC VDAC1 NCOA3 DYM MUC5B NOP2 ZNF207
RALGAPA2 AGFG1 PAPSS2 PLD3 ERC1 PLS3 ETV5 MICU1 GLIS3 USP53 TADA2A MPRIP GCNT3 CCDC138 WIPF2 SMAD2 NEDD4L YY1 SLC20A2 PKN2 SCD NQO1 AOPEP ANK3 SYMPK
BMPR1A COL4A4 RPLP1 SMC6 FTO CPPED1 VASP IGFBP3 WRN NPAS2 SH2D4A PSD3 RPL32 RFX1 GPCPD1 NCOA6 DOCK4 LPGAT1 PRPF8 SEMA3C TBC1D15 COG4 MTF2 ZCCHC10 LHFPL2
NCOR2 HDLBP CLDN1 PHLPP1 CWC25 CLASP2 SQSTM1 UBL3 FNDC3B DHX34 FOCAD MTDH AP3B1 KRT18 ATXN3 RPS5 ZSWIM6 FGL1 SIPA1L3 ATP2A2 MYO18A NRAS CNKSR2 PCLO UGDH
MUC5AC HEATR5B AZIN1 RBMX JMJD1C POFUT4 HMGCS1 ATP2B1 RPAP2 CACNB2 DNAAF9 CEP95 ABCC1 TTC28 TRIM37 SOS2 ACTR2 CDKL5 BTBD10 RTN3 PABPC1 FRMD3 KDM5A RPS11 FHIT
CCT2 MBTD1 NCEH1 SLC35D2 RSPRY1 TSKU SCAF8 IRS1 FGG PRPF40B AHI1 GBE1 ATE1 EGLN1 CYB5B RNASE3 SYNRG DENND4C YWHAG FSTL4 CAMK1D EPAS1 USP9X EML4 SMOC1
FUT8 KIF13A BCAP31 AFF4 DCAKD CSNK1A1 CSGALNACT1 FLVCR1 TNRC18 USP36 TACC1 PER2 FOXK2 NRIP1 CAPNS1 SPG11 BIRC6 PPM1D DPY19L3 DUSP5 LAMB1 PAIP2 CFH RPL15 CNOT4
ZNRF3 NR4A2 TBX18 LRP1B RAPH1 KMT5B MAGED1 KEAP1 NUCB1 AKT3 DNAJC10 ABCC3 P3H4 PAPPA PAN3 FBXW7 MTHFD1L PTCD3 MAVS RPS15 RACK1 ARID4B AKR1C1 CD151 NUFIP2
TRPM7 RUFY1 FGB GAPDH CCNI RPL23A NEDD4 TFPI ATP1B3 ZFAND6 OSGIN2 RPL10A MCM9 AP1S3 RPS7 DENND5B NIPA1 MAPK6 COL5A2 PERP HEATR5A GPX2 MYO1B LARP4B DNASE1
SLC12A2 LITAF SMC5 PTGR1 IL6ST ANXA13 ABCC4 TMC7 PAQR5 SIL1 RNF145 RPL37A UNK CNTN1 KIF13B JUP GLDC KDSR MKLN1 YWHAQ CCNT2 ABCC2 CACNG8 CNNM1 ZNF280D
MBTPS1 AIFM2 CREM PHIP NF1 TNFRSF10B ZNF518A TESC ADAM17 KDELR1 TNPO1 CNTNAP3B ARFGEF1 ETNK1 MAP3K2 ATP6AP1 DLGAP3 TM4SF20 PNPT1 DHX37 MYO1D CMSS1 GTF2IRD2B XPOT PRTG
FNDC3A CLIP1 BMPR1B RIOK3 REV3L RAP1GAP2 TMEM156 FBXO11 RPL38 AFF1 CLNS1A AATF FAF2 RAP1B CTSD HSPA9 ARHGAP5 TRA2A PRKCSH KCMF1 RAB5A GCC2 IDH1 SYT1 RBM6
AUH STAG2 CSTPP1 BMPR2 GABPB1 AKAP1 TMOD3 OSBPL10 ARHGAP12 HNRNPL EXOC6B APP STRN VMP1 TAX1BP1 CDC42BPA KIF3C ARHGAP26 STIM1 PPFIA1 MYOF FBXL20 NFE2L2 MCU ZDHHC20
RICTOR RPS29 SLC23A1 SFTPA2 RPL8 TFAP2A CACNA1D LRMDA EPHX1 FGA CNPY2 SUMF1 OTUD7B KIAA1671 FAM107B UBXN4 IL1R1 SYCP2 PLEKHH2 ZC3H14 CP PAFAH1B1 NRP1 PON2 MBOAT7
TM7SF3 KIAA1958 ANKRD13C RBM47 SLC41A2 SYNE2 RIC1 BCAS1 GRAMD1B EDEM3 TRIM24 SKP1 GPC6 PRKAA1 TMEM245 NINL RPS20 CD2AP TBC1D8 SHANK2 CST3 OAZ1 COPA DAND5 WDR41
RAB1A ITGB4 RPL30 CTSB TRIP12 RPS17 STAT3 PTPRJ RHPN2 NENF EHMT1 TXNRD1 PLEC LRP10 PSME4 RHOBTB3 AHCYL2 WNK1 SESTD1 CLIP2 ENOSF1 ATG7 PTPN12 EIF1 DYNC1H1
CRK PIR MLPH ALCAM ETV6 NR4A1 SLC38A2 NONO CNTLN HECTD1 ASAH1 RBM39 SNTB1 MAPK8 OLA1 TNRC6B SBF2 ST6GAL2 CUX1 PLCB1 ARHGEF28 ANKRD44 APBB2 SETD5 MPZL1
GOLGA4 ATAD2B HLA-E TACC2 USP34 IGF2BP3 KCNT2 SVIL ABTB2 BAZ2A EFNA5 TTC19 HACD1 MAP4K3 VIRMA RPRD2 SEZ6L2 UTY KPNA6 CCAR1 ARID1B RPS2 PCED1B TRERF1 FAM114A1
FAU KYNU SLC25A16 ABCF1 CRTC3 TOP6BL RAD23A GPRIN3 SP3 SSR3 ERO1B PLA2G4A UBE3C MSN WASHC4 RPS14 THSD7A ERRFI1 NT5C2 ITGA3 EZR TNFSF15 LARGE1 PTPRG CD9
PCNX2 IMMP2L TOP2B ZNF148 CNKSR3 EPS8 SENP6 XPNPEP3 RBM33 RPL7 ATP1B1 RREB1 PLEKHA5 TOGARAM1 ST3GAL2 BSG C5 GDNF NUMB TCP11L1 SPAG9 DYNC2I1 LPIN2 HIP1 EIF6

Gene set: A549 AC480 10NM 24H
